Organism: Homo sapiens
Source: Harmonizome dataset LINCS L1000 CMAP CRISPR Knockout Consensus Signatures
Set type: gene perturbation
Association: gene-gene associations by differential expression of gene A following perturbation of gene B
Measurement: gene expression by L1000 assay

Increased expression (250):
SNCA, AQP3, KYNU, XIC, TFF1, PI3, SAT1, LTF, RBM34, TARP, TARBP1, GNAS, SLPI, ABLIM1, PLAUR, CXCL8, ABCG2, CLTB, KLRK1, KRT6A, GPM6B, S100A7, S100A9, KRT13, KRT5,
ALOX5AP, CXCL5, FCGBP, XPO7, MAFB, IFI27, WDR7, SLC2A5, S100A8, SLC4A1, NEBL, AHSP, C3, CASP10, RELB, LCN2, CX3CR1, GREB1, MAL, HSP90AA1, SPRR3, BHLHE41, LYPD3, ABHD4, MATN2,
SERPINA1, DNAJC12, ANXA1, BCL2A1, CSGALNACT1, CDH1, HBD, HSPA1A, PDZK1IP1, C5AR1, ALAS2, CDKN1A, FOSL2, FABP7, PLIN2, CSTA, CXADR, TRIM29, CEACAM1, MCL1, TCN1, SELE, LRP4, BLVRB, S100A10,
S100P, LAMC2, MAP1LC3B, SMC1A, ASS1, AQP1, CXCL12, TOMM20, OXTR, MUC5B, PRPF4, FBP1, GPR65, KLK10, SLC18A1, ZYX, RRAGA, RIPK2, PITX3, PRTN3, CCL5, NKG7, TNFSF10, KLRC3, SCGB2A2,
SLC2A3, PRAME, PLP1, SERPINB1, RAB29, PHLDA1, KRT14, TUBB2A, IL1RN, CST1, GABARAPL1, RUNX3, B4GALT4, JMJD6, DYRK4, MPDZ, CRYAB, AKR1B10, ECPAS, DNAJC7, SORD, CST7, COCH, IL2RG, VNN1,
ALDH3B1, HSPD1, ITGAM, STOM, TNFAIP3, SERPINB5, CLDN10, NOLC1, ISG20, MPO, CAST, MT1X, CX3CL1, AOC1, FMO1, SLC7A7, FCN1, GM2A, PMP2, TACSTD2, KLF6, RBMS1, IER3, ABAT, PIP,
OGA, NELL2, GLOD4, HMOX1, PDCD4, CA2, ARHGEF3, DEFB1, MALT1, KRT15, LINC00623, NEU1, SLC2A1, MTUS1, IL32, KARS1, GRN, HSP90AB1, TADA2A, UGT2B28, SH3BGR, DAXX, TNIP1, SCGB2A1, LEF1,
TNFRSF10B, TMEM255A, RNF10, ADAM28, SPRR1B, H2AC6, ACP3, PRKCQ, HSPH1, MMP7, VDAC2, PSAP, RHCG, BAG3, ERP44, NBN, POU4F1, PALLD, FN1, HSPA2, HSPB8, TXNL1, MT1F, AP1G1, PTCH1,
STC1, OLR1, ADM, NUDT9, SLC31A1, ZFP36L2, UQCRH, MGAT4A, TREM1, FNBP1, NAMPT, LY6D, IVNS1ABP, DDIT4, GALNT14, MXI1, MYH10, CLIC3, TRIM16, SHTN1, RAD23B, CYBB, AGTPBP1, TENT5C, VLDLR,
WFDC1, SLC4A1AP, EDN3, PERP, EIF2S3, CTSW, KCNJ16, RNASET2, CLCA2, CLDN8, YPEL5, EIF5A, DNAJC2, OPTN, AIF1, MMP8, SERPINB2, GDI2, AFF4, RREB1, PNMA8A, BMP7, RANBP9, BCL3, CTSS

Decreased expression (249):
RPS4Y1, KDM5D, EIF1AY, SSBP2, GNAI1, AKR7A2, GNG11, RNASE1, CHI3L1, PENK, TPSAB1, DPYSL2, FAM3C, DDX3Y, PDGFRA, COMP, AKR7A3, RRS1, BTBD3, PEG10, PPP1R3C, FST, CPB1, PLK1, PHACTR2,
NPM3, MTCL1, CIAO3, STK39, EFNB2, CRLF1, FRZB, ADGRF5, CNN3, TPPP3, MRPL12, GLS, HPGD, RAMP1, LGR5, THAP12, EFEMP1, CCDC92, CHAC1, HNMT, ELN, TXLNA, LGR4, NINJ2, MSANTD2,
DNAJA3, SPINK1, FKBP1B, AKAP8, NETO2, TMEM106C, SPTAN1, METRN, INSIG1, ADAM9, PLXNA2, RBM3, ENPP2, PMP22, C4BPA, ABCD3, SFTPB, HMGB3, FBLN1, ADH1B, CIT, RHOBTB3, BAD, SMYD3, MB,
TOX3, ITPR3, SMCHD1, POLR2L, KRAS, POLE2, CD320, RAPSN, GPR37, COL4A3, TMEM126B, CXCL9, SKP2, LEPR, CEBPA, PTK2, SDC2, FOXJ1, TENT4A, NRGN, PTPN13, TMEM165, NPR3, RARRES2, CENPM,
RANBP1, CRIM1, CDC20, KCNJ2, SGMS1, ACTL6A, NNMT, BCAT2, DYNLL1, CD36, MAD2L1, ELOVL6, PTP4A3, CDC42EP3, KCNS3, MET, BASP1, ARHGAP29, FASN, IFT81, NFATC3, ZNF652, EFHC2, ADIRF, SELENOF,
AK1, SFTPC, CCN2, GSTT1, CRIP2, MDFIC, CD52, DRAM1, DSE, LUC7L3, RECK, SLC38A1, FBN1, SLIT2, COL2A1, LDOC1, PAXIP1, CAPZA2, IL7, APLP2, PGC, SHMT2, AHR, SPOCK1, TMEM106B,
CDS1, ZMIZ1, GPNMB, NUP160, TTR, RACGAP1, PHTF2, KCTD14, CAMK1, BSG, PTGIS, EPHA3, DPYD, POU2AF1, MYO5C, DPM3, RCAN2, F13A1, AGPAT5, TGFBI, TMEM70, STAP2, ANPEP, CDH11, IFT57,
PRKCB, MBOAT7, DACT1, RPA3, EDIL3, FABP6, TIMP3, MYBL1, SPRY1, HSD17B2, TBL1X, PHYH, AGPAT2, WASF1, CCNB2, RBX1, ATP5ME, ID1, MAOA, SRGN, CREB1, PTMS, VPREB3, NDUFA5, PLCXD1,
PRKCZ, SOCS2, ARNT2, FIS1, HOXB6, CDK13, SH3GLB2, BST2, ANGPT1, GNA11, ZBTB18, MEF2C, SRP9, PAPSS1, LRRC40, E2F8, PCGF3, KCNK3, DCK, ESYT1, PLEKHM1, MTRR, LMO3, FASTKD3, RAPGEF5,
SLC29A1, FAM13A, KIF18B, TCL1B, CAMKK2, EML3, LIMCH1, TARDBP, TIMM13, TOB1, SAP30, THOC6, EFR3A, CENPB, PKD2, DCXR, ENG, WASHC4, SFTPD, DIXDC1, SLC25A6, PPP4R1, VTCN1, LSM6

Gene list: PRDM1
PR domain containing 1, with ZNF domain. This gene encodes a protein that acts as a repressor of beta-interferon gene expression. The protein binds specifically to the PRDI (positive regulatory domain I element) of the beta-IFN gene promoter. Transcription of this gene increases upon virus induction. Two alternatively spliced transcript variants that encode different isoforms have been reported. [provided by RefSeq, Jul 2008] (NCBI Entrez Gene Database, 639)
Link: https://ncbi.nlm.nih.gov/gene/639
